Organism: Homo sapiens
Source: Harmonizome dataset LINCS L1000 CMAP Signatures of Differentially Expressed Genes for Small Molecules
Set type: small molecule perturbation
Association: gene-small molecule associations by differential expression of gene following small molecule perturbation
Measurement: gene expression by L1000 assay

Increased expression (88):
1060P11.3, ADAM12, ADAMTS1, ADAMTS5, ARHGEF2, ASNS, ATF3, ATF4, AZGP1, BMP2, BTG2, CARS1, CBS, CCNG2, CD47, CD55, CDKN1A, CDKN1C, CEBPG, CEMIP, CHAC1, CHIC2, CLDN3, CTH, CXCL1,
CXCL2, CXCL3, DDIT3, DEPP1, DNAJB2, DNAJB9, DRC9, EGR1, FHL1, FOSB, FST, GADD45A, GARS1, GEM, HBB, HERPUD1, HSPA13, ICAM1, IER2, IER3, IL13RA2, IL6, JUN, JUNB, KRT17,
LARP6, MAFF, MTHFD2, MXI1, NFIL3, NIBAN1, NR4A1, ODC1, PCK2, PDGFRA, PIK3CA, PMAIP1, PPP1R15A, PYROXD1, RCAN1, RELB, RHOB, SCGB2A2, SGK1, SHMT2, SINHCAF, SLC30A1, SLC38A1, SLC7A11, SPEN,
STC2, TCEAL9, TGIF1, TICAM1, TNFAIP6, TNFRSF10B, TNFRSF11B, TRIB1, XBP1, YES1, ZBTB18, ZFP36, ZNF22

Decreased expression (70):
CALD1, KIF20A, EMP2, COMP, POLE2, AK4, CYP1B1, TIPARP, SERPINF1, EPCAM, DLGAP5, LAMP5, SORBS1, DEPDC1, SCD, CYP4B1, CENPF, TUBB4B, MPZL2, PIK3C2B, IFI44L, ASPH, AOPEP, POSTN, TSPYL5,
EIF5A, ASPM, ASAP2, THBS1, CP, TIMP3, MCOLN1, MGP, FN1, PCP4, FLRT2, CD99, KPNA2, CCND2, LPCAT1, PDLIM1, PBX1, GPNMB, ANXA4, PSRC1, GTSE1, CCNF, PEG3, PLS3, FGFR3,
PIK3R1, ZMIZ1, PTK2, PALMD, TOP2A, PRKCB, AHNAK2, TTC3, PLK1, ADGRG2, IGHM, CENPA, MDK, HMGB3, KRT19, MX1, SCNN1A, TCN1, CTDSPL, CCNA2

Gene list: BRD-M86331534_BJM-ctd2-9_HCC515_6.0_h_10.0_um
